Lymphoblastoid Brca2 Non-Brca1 Families GSE87080 1
Homo sapiens, Enrichr library RNAseq Automatic GEO Signatures Human

Study: GSE87080
Set type: genes differentially expressed between conditions of a GEO RNA-seq study

Up-regulated or higher (250):
AC233755.1, ACD, ADD2, ANXA11, ARC, ARHGEF16, ARL4D, AVPI1, BAG6, BLOC1S3, BOLA1, BORCS6, BRD4, BTBD2, C11orf68, C19orf84, C1orf56, C8orf82, CAMSAP3, CAVIN1, CCNB1IP1, CCNF, CCNI, CDC42EP1, CDCP1,
CDT1, CEBPD, CFAP20, CHST7, CLDN23, CLSTN1, CNNM2, CNOT3, COL2A1, COX10, CTA-313A17.3, DEDD2, DOK3, DOK7, DPP6, DVL2, EEF1A1P12, EEF1A1P13, EEF1A1P22, EEF1A1P9, EHMT2, ELF4, ENTREP3, EPHB2, ERF,
FAM110A, FARSA, FCHO1, FERMT3, FGF23, FGFR4, FIZ1, FLNB, FOXA3, FOXRED2, FTH1P11, FTH1P15, FTH1P2, FTH1P7, FTH1P8, GALK1, GAPDHP1, GATA2, GIT1, GJA4, GLIS2, GTF2IRD1, HDAC5, HMGA1, HNRNPA1P10,
HS6ST1, HSF1, HSPB1, HSPG2, IGHE, IGHG2, IGHG4, IGHGP, IGHV1-2, IGHV3-13, IGHV3-15, IGHV3-20, IGHV3-71, IGHV3-72, IGHV3OR16-9, IGHV4-39, IGHV4-4, IGKV1-5, IGKV2-29, IGKV3-15, IGKV3-20, IGKV3D-15, IGLV2-14, IGLV2-18, IGLV2-23,
IGLV8-61, IGLVI-70, IRF2BPL, ISYNA1, ITGB4, ITPRIP, KAT7, KCNJ2, KCNJ3, KISS1R, LCMT2, LDHAP4, LLNLF-173C4.1, LPAR4, LRP3, LYL1, LYPD3, MAP1S, MAP7D1, MARK4, MBOAT7, MED25, MEIOSIN, MIR1199, MYPOP,
NECTIN1, NEUROD2, NFATC1, NGEF, NHERF1, NKD2, NOA1, NPM1P40, NR5A1, NRARP, NTAQ1, PAK4, PDGFRB, PDLIM4, PELI3, PELP1, PHLDB3, PIK3R2, PIMREG, PKMYT1, PKN1, PKN3, PLEKHA4, PMF1-BGLAP, PML,
PNMA6A, PPDPF, PPIAP22, PRR12, PRR5, PRRG3, PTMAP5, PVRIG, PXN, RAB11FIP5, RAC1P2, RASIP1, RELB, REPIN1, RFX1, RIPOR1, RMI2, RNF26, RP11-122G18.7, RP11-170M17.2, RP11-253E3.1, RP11-325O24.5, RP11-364L4.1, RP11-36C20.1, RP11-553P9.1,
RP11-587D21.1, RP11-592N21.1, RP11-603J24.9, RP11-627K11.1, RP11-778D9.4, RP11-864N7.2, RPL12P38, RPL13AP20, RPL13AP5, RPL13AP7, RPL18AP3, RPL24P4, RPL3P7, RPL4P3, RPL4P5, RPL7AP30, RPL7AP6, RPL7AP66, RPS2P24, RPS2P55, RPS2P7, RPSAP12, RPSAP14, RPSAP4, RPSAP54,
RPSAP61, S1PR2, SAMD1, SCAF1, SDC1, SDC3, SEPTIN5, SF3A2, SLC25A23, SMIM45, SOX12, SPATA2L, SPI1, SSH3, SSTR3, STK24, SUFU, TAB1, TAPBP, TCTN2, TEX19, TGFB1, TGM2, TICAM1, TKT,
TMSB4XP4, TMUB1, TOR4A, TOX2, TP53, TSPAN5, TUBB4A, TXNDC12, UBALD2, UBE2R2, VEGFB, VPS26B, VSIG10L, WAS, WNT5B, YBX1P1, YBX1P2, ZBTB7A, ZNF358, ZNF48, ZNF524, ZNF574, ZNF687, ZNF787, ZSWIM9

Down-regulated or lower (250):
STK36 KCNE4 AC006449.1 RP11-454F8.2 NACA TRAPPC10 ELN ZNF221 INSL6 TRIM6-TRIM34 ARSJ HSD17B2 RP11-15G8.1 RP4-800G7.3 DDX50P1 BMS1P2 SLC1A6 AC027682.1 WDPCP INTS4P1 PKD1L2 PCDH10 GTF2IP7 BTN2A3P ITGB1P1
FBXO24 NBPF12 NRP1 RP11-242D8.2 TATDN2P2 NRIP2 TSSK4 MAS1 OCLM ANKAR GGNBP1 CCDC148 ZNF266 SPTLC3 MAGEA10 OR7E128P CTA-276O3.4 MUC21 ABO ANKLE2 RP11-65B7.2 CCDC83 GPX2 ZNF254 RP11-511H9.3
KCNA7 HMGB3P20 USP40 RP3-449O17.1 PFKFB1 CCDC146 PRKXP1 PBLD CDK11A RP11-347C12.1 SUMO2P19 CACNG8 RBM5 GPR75 RP1-179N16.3 EIF4EBP1P1 SHANK1 PPP5D1P FGF5 KCNAB3 SPRY3 EFCAB5 TRHDE RP11-242D8.3 GS1-124K5.2
TPRXL WDR27 TMEM78 PBX1 BPIFB1 NT5C1B RP11-849H4.2 KIAA2012 RP11-814E24.3 ZNF429 ARMH4 CYP3A43 PSTK RSKR KLRD1 SPATA2P1 HERC3 WFDC1 STAG3L5P BMS1P4 AC007326.1 AC006449.2 CH17-472G23.4 SLC18A2 RP11-141C7.5
ACP7 CDH8 RP11-1023L17.2 GABRP PLEKHD1 LMX1B DNAH2 APOBEC2 LY6G5B DRC8 ESRRG UVSSA C2orf92 HSPB9 RP11-468E2.4 TMPRSS5 CA5A FRG1DP RP11-521C10.1 DPRXP4 RP11-383G6.4 RP11-1016B18.1 LRRC37A4P TRIM66 VGLL3
GTF2IP9 RP11-863K10.4 RP11-484L7.1 GTF2IP11 HYKK FGF13 RPL7AP2 COL5A2 GOLGA1 KY SEC14L6 VSX1 RPL18AP7 CTD-2318O12.1 NEB SOX6 RP11-603J24.7 AC096949.1 TMEM232 ERVW-1 PACRG DNHD1 LY75-CD302 RP11-98J23.2 DCDC2B
BZW1P2 ARPC4-TTLL3 UBE2Q2P1 GON4L ZNF778 RP11-411B6.6 SEC31B VNN3P TTLL3 ACTG1P20 DENND2A IMPDH1P10 C4BPA TMEM213 HERC2P2 PPP2R2B NXNL2 CPB2 ADCY2 FLJ42102 SACK1F MLLT10P1 NBPF8 RBP5 DFFBP1
RP11-403I13.4 TAC4 DNAI4 HNRNPA1P49 AC010547.9 KLK11 RPL32P3 RPL23AP64 IARS2P1 ALAS2 CD300LD UPF3A RP11-460G11.2 CLDN20 PDE3A ADIPOQ RP11-529F4.1 PDE6A MYO1H ONECUT3 SMG1P4 OPHN1 ABCA9 RP11-434D12.1 POMK
C8orf34 ITPRID1 KRABD2 RP11-480I12.9 FFAR4 NBPF9 RP11-244H3.4 RP11-454L9.2 GUSBP9 UGT1A1 CSAD NEGR1 AF011889.5 ST3GAL1P1 SPMIP5 PDPN DELEC1 STX16-NPEPL1 ZNF556 CCDC17 ASPDH ACSM6 CARINH ANXA13 IQCF3
CXCR6 SUGP2 GHR LMLN RP1-217P22.2 HMGN2P46 PDXDC2P RP11-458D21.5 RP11-507M3.1 ANKRD36C GAPT ERICH1 RP11-597D13.7 RP11-632K20.6 ZRSR2P1 AC079753.4 NUDT16 HIF3A UNC80 WDR88 HSPA8P15 ZBTB40 FAM156A TM4SF20 RP11-123K3.4
